A549 JQ1 1ΜM 24H
Homo sapiens, Enrichr library Sciplex Drug Perturbation Signatures 2025

Set type: genes differentially expressed after treatment with a drug or compound
Resource: https://jaspar.elixir.no/

Up-regulated or higher (500):
AAMDC, ABCA5, ABHD12, ABHD3, ABTB3, ACOX1, ACTG1, ADAM23, ADARB1, ADD3, AFTPH, AGFG1, AGTPBP1, AHCY, AHNAK2, AK1, AKAP11, AKR1B1, AKR1B10, AKR1C1, AKR1C2, AKR1C3, ALCAM, ALDH1A1, ALDH3B1,
ANAPC16, ANKMY1, ANXA1, AP2M1, APLP2, ARF1, ARHGAP18, ARL6IP1, ARL8B, ARPC5, ASPH, ASPM, ATF7IP, ATF7IP2, ATG10, ATMIN, ATOSA, ATP1B1, ATP2B4, ATP6V0E1, AURKA, B2M, BAG6, BCL2L11, BICDL1,
BIRC6, BRD2, BSG, BUB1, CALD1, CALR, CAP1, CAPN2, CAPRIN1, CARS1, CASK, CBFA2T2, CBX5, CCDC77, CCDC88A, CCT2, CCT4, CD151, CD81, CD9, CDC25B, CDC27, CDK12, CEMIP2, CENPE,
CENPP, CEP104, CEP128, CEP192, CEP350, CHD8, CHKA, CHML, CHORDC1, CIAO1, CKAP5, CLEC16A, COG5, COL4A3, COLQ, COTL1, COX5A, COX6A1, COX6B1, COX7A2, CPLANE1, CREB1, CSDE1, CSNK1G3, CST3,
CTSB, CTSD, CYB5R4, CYCS, CYP20A1, CYP4F11, CYRIB, DAGLB, DBI, DBT, DCAKD, DCBLD2, DCXR, DDX1, DENND4C, DHTKD1, DIDO1, DNAJC5, DNM3, DST, DTL, EEF1D, EFNA5, EGFR, EIF2B3,
EIF3A, EIF3H, EIF4G2, EIF4G3, ELF3, ELOB, EMC10, EMC3, ENO1, ENTPD4, EPC1, EPHA6, EPHX1, EPS15L1, ERC1, ESYT2, ETNK1, EXOC6B, FAF1, FAM13B, FAM193A, FAM234A, FARP2, FAU, FBXO11,
FBXO21, FEZ2, FGD6, FGG, FMNL2, FRK, FTL, FUBP3, FUT8, GALNT15, GAPDH, GCLC, GCLM, GDE1, GFM1, GGNBP2, GINM1, GINS4, GLS2, GNPDA1, GOLGB1, GOLM2, GOLPH3, GPC1, GPC6,
GRN, GSK3B, GSPT1, GTF2H1, H1-0, H1-10, H2AC6, H2AJ, H3-3B, HADHB, HDLBP, HEATR5A, HERC1, HIF1A, HIPK3, HLTF, HNRNPA1, HNRNPA2B1, HNRNPK, HOMER1, HOMER2, HSD17B12, HSD17B4, HSP90AA1, HSPA4,
HSPG2, HUWE1, IFT74, IGF2BP3, IL6ST, IPO9, IQGAP1, ITGAV, ITM2B, ITPR2, JAK1, JMJD1C, KANSL3, KANTR, KDM6A, KIAA0319L, KIAA1958, KIDINS220, KIF1B, KIF20B, KLHDC4, KMT2C, KNL1, KPNA2, KRT18,
KRT8, KTN1, LACTB2, LAMC1, LARP1B, LBR, LDHA, LGR4, LITAF, LSM12, LSM14A, MAGT1, MAML2, MAN1A2, MAN2A1, MAP1B, MAP2K1, MAP2K2, MAPK8, MARK3, MAVS, MBNL1, MDM2, MDM4, METAP2,
METTL8, MICU2, MLEC, MLLT10, MND1, MPHOSPH9, MRNIP, MROH1, MRPL13, MRPS25, MRPS9, MTDH, MUSK, MYCBP2, MYO9A, NAMPT, NAPEPLD, NASP, NBEA, NCOA1, NCOA7, NEO1, NFE2L2, NIBAN2, NIPBL,
NLK, NOS1AP, NPEPPS, NQO1, NR1H2, NT5C2, NT5DC1, NUFIP2, NUSAP1, NXN, OSGIN1, P4HA1, PAFAH1B1, PAPOLG, PARK7, PARP4, PCMTD1, PCNX4, PCYOX1, PDCD6IP, PEPD, PFN1, PGRMC2, PHGDH, PHTF2,
PICALM, PIGM, PIK3CB, PIKFYVE, PIP5K1A, PITPNA, PKM, PKP4, PLD3, PLOD1, PLOD2, PLPP1, PNKP, POLN, POLR2A, POLR2L, POTEF, PPFIA1, PPIA, PPP1R13B, PPP1R21, PPP3CB, PPP6R3, PRDX1, PRKCSH,
PRKD2, PRKDC, PRPF4, PSMA4, PSMD2, PSME4, PTEN, PTGES3, PTMS, RAB11A, RAB11FIP3, RABEPK, RABGAP1L, RACK1, RAD23B, RALGAPA1, RALY, RBM20, RBM23, RC3H1, RC3H2, RCOR1, REEP5, REV3L, RNF138,
RNPS1, RPL23A, RPL28, RPL39, RPLP0, RPLP1, RPS2, RPS4X, RPS5, RPS6, RPS8, RRAS2, RSL1D1, RSL24D1, RSRC1, RTN3, RTN4, SCARB2, SCD, SDCCAG8, SDHA, SECISBP2, SEL1L, SERINC1, SERINC5,
SERPINE2, SESN1, SFTPA2, SH3PXD2B, SHOC2, SLC1A5, SLC27A2, SLC2A13, SLC31A1, SLC35F5, SLC38A1, SLC38A6, SLC44A1, SLC7A11, SLC9A7, SLFN5, SMAD5, SMARCA5, SMARCD2, SMYD3, SMYD4, SNTB2, SNX1, SNX29, SNX5,
SOAT1, SORBS1, SPG7, SPSB1, SPTLC2, SQSTM1, SRP72, SRRM2, SRSF10, SRSF11, SSH2, SSR2, ST8SIA4, STARD7, STAT1, STAT3, STIL, STK38, STRBP, STT3B, STX8, STXBP1, SYNE2, SYTL2, TAF15,
TAF2, TAF3, TANC2, TARBP1, TBC1D31, TBCD, TEAD1, TFPI2, THADA, THEM6, TIAM1, TLN2, TMBIM6, TMEM131, TMEM164, TMEM33, TMTC2, TMTC3, TNKS2, TOR1AIP2, TPI1, TRA2A, TRAM2, TRAPPC6A, TRIM24,
TRIM28, TRIP12, TRMT1L, TSC22D1, TSKU, TTC3, TXN2, TXNRD1, TYW1B, UBB, UBE2D3, UBE2H, UBL3, UBL4A, UBR3, UBTD2, UCHL1, UCP2, UGDH, UGGT2, UGP2, URB1, USP22, USP32, USP33,
VCP, VGLL4, VIM, VPS13C, VPS72, WDR26, WIPF2, WNK1, WWOX, XRCC6, YES1, YLPM1, YWHAE, YWHAQ, YWHAZ, ZBTB44, ZC3H8, ZDHHC16, ZER1, ZNF280C, ZNF33B, ZNF43, ZNF518A, ZNF75A, ZSWIM6

Down-regulated or lower (499):
LPGAT1, NF1, MTCL1, ITGB5, COX4I1, ERI3, PCGF6, ARRB1, OPHN1, PPP3CA, SEC11A, AKAP13, CYP24A1, ALDH3A1, CTNNA1, GRK5, EXOC2, SYT1, TRPC4AP, LRP10, GNB1, GRAMD1B, NUCB1, NCOR1, BTBD7,
PSD3, MGLL, SMAD3, PNPT1, TGIF1, MYADM, ACACA, BRF1, FMN1, IGFBP3, MRTFA, GLG1, EZR, DKK1, BAZ2A, ZMYND8, SLC12A2, NUCB2, HIPK2, TM4SF4, YWHAG, MAP3K21, KIF13B, WDFY3, PHLPP1,
PON2, NAP1L1, NUCKS1, NCOA3, TCF12, TACC1, GBE1, KDM5A, NAV3, CRIM1, ABLIM1, KIFC3, MYO10, CMSS1, LRIF1, QSER1, HIBADH, TNS3, FA2H, JUP, MBD5, ABCC2, CEACAM6, TRIM56, LRRFIP2,
BCL2L1, ERBIN, ANKRD11, TNFRSF10A, MUC5AC, FCGBP, RREB1, ABL2, AP1M2, ROBO1, DNM1, FBXO17, PRR11, ABCC4, SHANK2, RNF213, ZBTB20, LMTK2, MKI67, TMEM135, PTPRM, DPP8, NIPSNAP1, PRG2, NUAK1,
TTC28, PTPN14, MYO1E, TM4SF20, MLPH, FANCA, PLCH1, GPD2, SLC2A3, CAMK1D, RNF111, PRPF40B, CMIP, AKAP12, ROCK2, TUBA1B, DIAPH1, ARID2, HM13, TAPBP, GLIS3, RNF19A, KIRREL3, LRMDA, ZFHX3,
MYO18A, CNNM2, AGO2, ACTN4, RRBP1, PRKCA, TBL1X, RAB10, PALLD, FBL, ST3GAL5, RDH11, RUSC2, CDYL, CNTNAP3, VCAN, KRT7, RPH3AL, ATXN7L1, FBXW11, PDE4D, CKAP4, NSD2, CDKAL1, INTS10,
NRG1, DNAJC2, CSTPP1, INPP4B, PTPRK, DDX54, PLD5, TDRD3, SEZ6L2, TM4SF1, WDHD1, GNAQ, XPO6, ZC3H3, PTBP3, ZNF618, PIGL, BMPR1B, RICTOR, RAD51D, RERE, ERCC8, NINL, DDX56, TNPO3,
ARHGAP26, CLIP1, ARHGAP17, FAM168A, FTO, FOXP1, PPIG, ERBB3, SLC39A11, TOP6BL, BPTF, PRMT3, ANKRD30A, CUX1, AOPEP, SEMA3C, AP2B1, CFLAR, TBL1XR1, EREG, TMEM41B, CREBBP, FNDC3B, HSP90B1, PTPRF,
KPNB1, ELMO1, ANAPC5, NOLC1, FGFR1, DIS3L2, TET3, RBM47, SLC35B4, COL4A5, DENND5B, SMIM44, RHOQ, NSMCE2, DNAAF9, GRAMD1A, PCED1B, ATP8B1, CYB5B, ERCC6L2, ACLY, CCND1, DGKH, VASP, CLINT1,
GALNT10, SYMPK, SLIT3, P3H2, KYNU, ANKRD44, ALG8, AKT3, MLXIP, CATSPERB, DNAJC7, ZFAND3, TCOF1, LRP5, LAMB1, MPG, PTK2, RBFOX3, RHOBTB1, MED13L, PDLIM5, KANK1, ECE1, GMDS, YIPF4,
TXNDC15, TCF7L2, LMNA, EGLN1, SMG6, MAP7, HIP1, PATJ, PRPF3, TSPAN14, FAM222B, APP, PDIA6, SIPA1L3, SYT17, RAB7A, MECP2, MCU, BICC1, NRP1, LHFPL2, NUP54, PLEKHH2, RORA, PDE4B,
KRT81, CHD1L, TUBB, ZNF207, SH3RF1, SEPTIN9, MTA3, BCAS1, ARHGEF28, MPRIP, APTX, PEX14, GSTCD, PCDHB16, CCDC91, SENP6, PLEC, ITGB1, FHIT, PTPN2, ARHGAP11B, NR5A2, CD109, PDE8A, CPLX2,
FN1, TPM1, LPP, SERPINE1, EDN1, SMAD2, MPP3, SNX6, UBE2D2, DDX46, CAMK2D, CLDN2, TESC, SNAP25, OSBPL10, HDGFL3, KIF3C, ARL4C, CLASP2, AGR2, IMMT, HDAC8, CLIP2, ANXA4, SLC41A2,
AMIGO2, ASAP1, PSMB7, TP63, STK10, AUP1, SNRPB, TCP11L1, DAPK1, TMOD3, PLEKHA5, WAC, ATXN2, PDE7B, PACS1, ITGA3, BCAS3, MTUS1, PCDH9, VPS35L, CSGALNACT1, GPCPD1, RBM39, SYNE1, E2F3,
ARFGEF1, TACC2, RASAL2, SUPT6H, RPTOR, PPARG, PPP6R2, YAP1, ZBTB38, BAIAP2L1, ZNF532, GPRC5A, SLC25A43, SUMF1, PDE8B, ST6GAL2, NR4A1, LCLAT1, TAOK1, POU2F1, METTL15, NUMB, DOCK5, RAP1GAP2, WWC1,
PIR, RPS19, PRICKLE2, GCNT3, DENND1A, ELF2, ETF1, MSI2, RPL18, NFIA, KRIT1, JAG1, GSE1, BMP6, SETBP1, CD99L2, RNASE3, TBC1D8, TRIM16, TGOLN2, TLK2, ABCC3, TNRC6B, IGF1R, AGAP1,
PAPPA, TOM1L2, CRTC3, EHBP1, SUZ12, MALT1, THSD7A, PDE3A, CUL4A, ATE1, SLC35F3, NIPSNAP2, STAG2, SGCD, UNC13B, MUC5B, SPATS2, RTN4RL2, CHD9, QRICH1, CDKL5, TMCC1, GPR39, VPS54, DOCK1,
CFH, CNTN1, THSD4, NOL10, NDUFAF6, BABAM2, RAD51B, CHD6, PDXK, TRERF1, FZR1, CDC42BPA, LRIG1, CACNB2, ARID4B, BDP1, SMARCA1, ARID1B, KANSL1, PDE10A, EMP2, SETD1B, LIMCH1, RAPH1, HGD,
PARD3, PMEPA1, KLF5, VPS13B, EDF1, HMBOX1, ARHGAP42, CWC25, XRN2, SLC22A3, CACNA2D1, KIF13A, XIAP, DNMT3A, HMGCS1, KMT5B, RHPN2, NCOR2, CARMIL1, FAM107B, HMGA2, KIF21A, RNF13, CACNA1D, GTF2I,
NUP98, MACF1, SLC22A23, IGSF11, N4BP2L2, PUM2, LRP6, DNAJC16, DIP2B, NMT1, EPB41L1, MAML3, CLU, FILIP1, NPAS2, NFAT5, RBM33, TNRC18, DYM, CNTNAP3B, EML4, SEC14L1, FRAS1, LARGE1
